Organism: Mus musculus
Source: Enrichr library RummaGEO DrugPerturbations 2025
Set type: genes differentially expressed after treatment with a drug or compound
Resource: https://rummageo.com/

Up-regulated or higher (962):
Lrrc47 Snrpg Hnrnpd Psmc2 Kdelr1 Snrpd1 Ube2l3 Tex30 Fzr1 Snrnp40 Plaat3 Kctd10 Dusp12 Uqcc3 Pdcd7 Sde2 Zfp385a Tomm5 Gde1 Wdr55 Nr2c2ap Rtn3 Alkbh2 Srsf9 Rpusd4
Gmnn Prdx5 Lrrc42 Slc31a1 Rab24 Dph3 Slc39a7 Polr1d Dnajb6 Tm2d1 Rnf10 Psme2 Wtip Ruvbl1 Naca Stx12 Cdk2ap2 Lcmt1 Cmc1 Seh1l Phpt1 Cmc2 Srd5a3 Timm29 Cops8
Nelfe Etfb Rwdd1 Mea1 Hsd17b12 Tomm22 Arf1 Imp3 Snx12 Grb2 Rpl6 Mrps7 Fam98b Whr1 Spcs2 Nubp2 Mvb12a Snrpf Pex11b Cdkn2d Ccdc12 Nr1h2 Ing4 Trpc4ap Srebf2
Coro1b Krtcap2 Rab7 Rps28 Ccm2 Sec61b Eif3b Dad1 Rab34 Triap1 Ppcs Dpf2 Tmed10 Dedd Glt8d1 Rsl1d1 Nfatc2ip Med29 Copz1 Psmc5 Exosc2 Polr2l Pcna Dcun1d5 Bcas2
Erp29 Atp5mf Pdia6 Cmpk1 Mrps27 Rpl11 Tra2b Mrpl18 Tmem222 Chrac1 Ctdnep1 Chmp2b Lrpap1 Sar1a Akip1 Tmem138 Cnbp Tssc4 Swi5 Atp5po Abhd17a Rps8 Pop4 Bccip Bud23
Keap1 Dmac1 Atp5f1e Srsf3 Pebp1 Psmd3 Anp32e Eif1ad Psmd10 Sf3b5 Akt1s1 Tacr1 Bcl2l2 Psmd9 Pkp3 Sfxn2 Anapc5 Sub1 Hnrnpa1 Hspbp1 Cdc42se1 Atxn10 Cct6a Actr3 Fkbp4
Ak2 Phlda1 Gfus Slc25a3 Tspan3 Gsk3a Dohh Oser1 Eci2 Arl6ip4 Pi4k2a Drap1 Tfam Nmral1 Bet1 Pcbp2 Rpl27 Kin Ubl7 Slc35a2 Fancg Mbd3 Maged2 Raver1 Grpel1
Mad2l1bp Raly Polr2d Kcmf1 Cct8 Ppa1 Ints11 Rab18 Usp14 Ercc1 Zdhhc16 Smndc1 Abt1 Chtop Ppme1 Nucleolin Mmp14 Fundc2 Nasp Slirp Ccdc51 Pym1 Elp2 Rpl34 Nap1l4
Cnep1r1 Mapk3 Mif Nxt1 Pih1d1 Cenps Osgep Sae1 Polr1c Ndufa9 Slc35a4 Dcaf12 Nfkbil1 Pitpnb Orc6 Bag1 Nus1 Yipf1 Mrps15 Mcts1 Selenos Dcaf11 Slc35e3 Ywhab Trpt1
Nmi Ddi2 Smdt1 Slc35c1 Abhd8 Commd7 Pdcd5 Psmc4 Hsd17b11 Cryl1 Gng11 Ogfr Fus Vbp1 Timm8b Arf3 Hirip3 Nedd8 Eif4g2 C1d Rbm18 Ptgr3 Tmem218 Armc1 Foxo4
Ndfip1 Mlf2 Nudt18 Dctn5 Zfp593 Micos10 Fkbp1a Gripap1 Pomp Bola1 Shc1 Psmd2 Mvd Itpa Gnb2 Trappc4 Batf3 Rplp1 Hmgn1 Dctn3 Rpl32 Rab21 Trafd1 Uso1 Pycr2
Kdelr2 Mis18a Klhdc3 Yipf5 Exosc3 Psma5 Htra2 Tmem160 Chmp5 Mettl9 Chmp1a Sod1 Mrpl9 Mrto4 Nsfl1c Rab2a Pgrmc1 Ppif Snrnp25 Pef1 Naa20 Ndufa1 Stoml1 Eif4e Cript
Hnrnpdl Cdk4 Nip7 Psmb1 Aida Mrpl46 Sap30l Sec11a Mmadhc Pdia3 Med28 Cox8a Arhgef1 Ier2 Ndufaf2 Rps27a Ddx18 Pdcl3 Chchd1 Cwc15 Dap3 Endog Pfdn2 Psmb3 Timm44
Ubqln2 Hmgb2 Eif3g Mydgf Thap11 Plgrkt Sdf2 Ube2v1 Txn2 Dut Morf4l1 Higd1a Rap1a Cox5b Tmx2 Slbp Tbcb Psmb4 Plpp2 Cacybp Mrpl49 Cox19 Psma1 Caml Gcat
Lsm1 Fdx1 Pole3 Sem1 Creb3 Necap2 Cdk5 Gpc4 Fbl RNASET2 Arfgap2 Prkrip1 Elob Zc3h15 Anp32b Prelid1 Rplp0 Ap1g2 Rtf2 Sumf2 Mrps10 Smim26 Zcchc10 Hdgf Myg1
Frmd8 Lsm7 Rpp14 Stard5 Polr2g Nme3 Supt4a Bcap31 Cox17 Ndufc1 Tsen34 Emc10 Samm50 Tspan14 Mrpl11 Emc4 Psmc3 Tpgs1 Actl6a H1f0 Nol7 Lamtor4 Ndufv3 Eif1ax Eloc
Scamp4 Gatd1 Rex1bd Prkra Tmed1 Pkn3 S100a16 Rbm42 Mtnr1b Mrpl14 Nap1l1 Rps25 Mrps34 Prpf19 Capns1 Pcbp1 Kctd2 Hnrnpul2 Arpc5l Ptdss2 Mrpl20 Pole4 Rps13 Guk1 Emc3
Atp5mj Cep57 Wdr45b Psmd4 Magohb Lamtor5 Capzb Adissp Hmgn2 Atp6v1g1 Haus4 Ap2s1 Ier3ip1 Strap Psmb5 Syce2 Srp68 Eif2b1 U2af2 Sptssa Akirin2 Sra1 Fkbp2 Rpp25l Coq2
Tmem70 Elof1 Rab5if Actr1a Stmn1 Rbx1 Snrpd3 Vapb Timm50 Ube2q1 Ebna1bp2 Mpnd Uqcrfs1 Tsr3 Fam50a Fam174c Hnrnpc Rpl9 Dynll2 Slc37a4 Surf1 Atox1 Mrpl28 Med30 Bri3
Ywhaz Tmem185a Slc25a10 Mrpl2 Rab9 Cct2 Rps21 Ptcd2 Rnf44 Mrpl17 Ppie Plekhj1 Cox7c Ppp1ca Rer1 Atp5mc3 Pbdc1 Polr2j Cdc123 Trappc3 Snrpe Tmem101 Utp11 Cox5a Cks2
Oaz1 Nr2f6 Snrpb Thoc7 Noc4l Txnl1 Tpi1 Sart3 Erh Ppil1 Snrpa Nfkbib Tmed2 Hspd1 Arf5 Rpl24 Ndufa8 Arpc1a Timm22 Rsrp1 Nsmce1 Pdcd6 Inpp5a Yipf3 Prmt1
Psma7 Anapc13 Nhp2 Acy1 Kctd5 Ndufa2 Ndufb6 Larp7 Dcps Ndufb5 Jpt1 Chchd7 Ntmt1 Urm1 Rhoc Cops5 Arpc4 Etfa Snx15 Ngdn Ndufc2 Polr1h Scamp1 Suclg1 Rpsa
Med8 Mrps18c C1qtnf12 Selenow Bin3 Mrpl54 Cnih1 Eif5b Abracl Psenen Hint1 Pmvk Urod Leprot Manbal Cct7 Ndufaf8 Atp6ap2 Pin1 Cops4 Emc6 Cenpl Hnrnpa2b1 Zfp422 Eef1akmt1
Fmc1 Spns1 Mrpl30 Irf2bp1 Apex1 Znhit2 Tbcc Gtf2h5 Exosc8 Rnaseh2b Dazap2 Fam53c Cct3 Ormdl3 Kansl2 Tmem9 Nol12 Nbdy Stx4a Itgb1bp1 Pmf1 Med21 Snrpd2 Pgam5 Smyd2
Rexo2 Cdk9 Prpf38a Erf Etf1 Ranbp1 Exo5 Sdhd Coa6 Psmd6 Tmem50a Ost4 Rab1b Sec22b Arln Rpl22 Rps2 Rps19bp1 Aimp1 Cnpy4 Psmd13 Nudt16l1 Commd9 Anapc11 H2az2 Sars1
Hmgb1 Mdh2 Tcirg1 Rad21 Slc35a1 Mrps26 Unc50 Vapa Cybc1 Naa35 Hmg20b Srsf7 Eif3i Ndufs3 Ube2a Ube2b Rpn2 Rassf1 Rnf5 Rsl24d1 Tmem59 Tor1a Commd4 Tor1aip2 Ciao2a
Ubald2 Atg4b Mtch1 Rras G3bp2 Ly6e Hnrnpm Rpl4 Gpn2 Sdhb Bloc1s4 Polr2e Slc37a3 Nup62 Mrps28 Ddx20 Snrpa1 Timm13 Coxfa4 Hmgn5 Ddx41 Anapc2 Psmd12 U2af1 Nono
Mrpl27 Btf3 Rpl13 Selenot Nudc Timm10b Nosip Pop5 Clns1a Cbx3 Mrps24 Zfp771 Hnrnpf Tiprl Sf3a3 Myl6 Hnrnpa0 Gid8 Ncbp2 Psmb2 Mospd3 Rps15a Ccni S100a11 Atp6v0c
Rtca Snrpc Spsb3 Anapc7 Anp32a Rpl10 Mrps11 Maf1 Tardbp Lsm10 Pno1 Mrpl12 Ube2j2 Ergic3 Stoml2 Chchd2 Rdm1 Nudt5 Rab11b Mrpl53 Stxbp2 Ilk Psmg3 Gemin7 Hikeshi
Nudt1 Crcp Nop16 Tcp1 Rfc4 Adrm1 Atp5me Mrps14 Ccdc43 Thoc6 Rbbp4 Rbm8a Svbp Rfc2 Gemin6 Rnf121 Rpl7l1 Ube2n Tmem242 Hspe1 Cops6 Rab29 Cib2 Sigmar1 Wdr45
Rps4x Slc25a5 Pfdn1 Zc3h11a Zc3hc1 Zfp513 Uqcrq Dhrs1 Crlf2 Gm2a Zmynd19 Rgcc Clta Yrdc Hax1 Ubl4a Eif3k Lamtor2 Rcc1l Cyc1 Edc3 Rpl18 Mrpl52 Ogg1 Prdx4
Dbnl Gtf2a2 Taf11 Micu2 Gng10 Rpl36 Pcmt1 Cisd1 Ptp4a1 Paip2 Rnaseh2c Atg13 Cfl1 Sdf4 Banf1 Pfdn6 Romo1 Hmbs Ndufb11 Cope Zcchc17 Cers5 Tsn Ykt6 Rplp2
Arl6ip1 Ccdc61 Cd63 Psma6 Ndufaf6 Ssr2 Zmat2 Eif3h Txn1 Rab4b Trnau1ap Kti12 Ube2e3 Cks1b Grina Spop Cd320 Ufd1 Atf6b Ppib Polr3k Lsm5 Prdx1 Dhrs7b Uck1
Lamtor1 Tmsb10 Fen1 Apmap Cdk5rap3 Ppp4c Ap1s1 Oaz2 Selenok Zpr1 Apeh Tmed9 Ostn Arf4 Rbms2 Dnaja1 Pafah1b3 Amacr Arpc5 Elovl1 Tspo Rab35 Exosc4 Map2k2 Hnrnpa3
Casp6 Get4 Aph1a Ube2s Sertad4 Scp2 Psmb7 Gmpr2 Rfxap C1qbp Rcc1 Sf3b4 Lypla2 Tbca Mrpl21 Rpa2 Nicn1 Cox6a1 Phf5a Sigirr Crtc2 Mrpl37 Bud31 Rps5 Rps20
Rpl39 Hdac1 Cdc37 Akr1a1 Timcc Trim59 Fau Nme6 Atp5pf Cox7a2 Srp19 Antkmt Psmd7 Ybx1 Npm3 H2az1 Tmem38b Tbc1d13 Gar1 Yeats4 Eif5a Spcs1 Gtf2h4 Atf4 Lsm14a
Vhl Erp44 Ccdc112 Eif2b4 Metrn Ociad1 Tmem256 Lrwd1 Thumpd1 Thoc3 Cant1 Zfp706 Fis1 Sh3gl1 Qdpr Pfdn4 Brms1 Bsg Erlin1 Morf4l2 Snx17 Bloc1s6 Eif4h Dctpp1 Brk1
Rraga Rcn3 Mrpl51 Ccdc97 Mcrs1 Psmb10 Psmg2 Arhgdia Rabac1 Aurkaip1 Psma4 Pus1 Gnb1 Uqcc2 Fam162a Commd1 Ap2m1 Alg8 Hars1 Ubxn6 Vcp Mrps33 Znhit3 Selenoh Txndc12
Tmem258 Cdc26 Dpm2 Tlnrd1 Tomm6 Mrps16 Dynll1 Rps16 Trappc6a Polr2m Chmp4b

Down-regulated or lower (72):
- Cntn3 (contactin 3)
- Lcor (ligand dependent nuclear receptor corepressor)
- Exoc4 (exocyst complex component 4)
- Fgd4 (FYVE, RhoGEF and PH domain containing 4)
- Dmxl1 (Dmx-like 1)
- Macf1 (microtubule-actin crosslinking factor 1)
- Pikfyve (phosphoinositide kinase, FYVE type zinc finger containing)
- Braf (B-Raf proto-oncogene, serine/threonine kinase)
- Fmn1 (formin 1)
- Pou5f2 (POU domain class 5, transcription factor 2)
- Herc1 (HECT and RLD domain containing E3 ubiquitin protein ligase family member 1)
- Slc13a1 (solute carrier family 13 (sodium/sulfate symporters), member 1)
- Nbeal1 (neurobeachin like 1)
- Polk (polymerase (DNA directed), kappa)
- Gpr22 (G protein-coupled receptor 22)
- Slc10a1 (solute carrier family 10 (sodium/bile acid cotransporter family), member 1)
- Rbm4 (RNA binding motif protein 4)
- Bmpr2 (bone morphogenetic protein receptor type 2)
- Apc (APC, WNT signaling pathway regulator)
- Rock1 (Rho-associated coiled-coil containing protein kinase 1)
- Slc6a20b (solute carrier family 6 (neurotransmitter transporter), member 20B)
- Angptl3 (angiopoietin-like 3)
- Lrrtm2 (leucine rich repeat transmembrane neuronal 2)
- Ankrd40cl (ANKRD40 C-terminal like)
- Insyn2a (inhibitory synaptic factor 2A)
- Prss55 (serine protease 55)
- Amn1 (antagonist of mitotic exit network 1)
- Cep350 (centrosomal protein 350)
- Wdr7 (WD repeat domain 7)
- Herc2 (HECT and RLD domain containing E3 ubiquitin protein ligase 2)
- Cndp1 (carnosine dipeptidase 1)
- Actl7a (actin-like 7a)
- Cryba1 (crystallin, beta A1)
- Bltp1 (bridge-like lipid transfer protein family member 1)
- Mcmdc2 (minichromosome maintenance domain containing 2)
- Ash1l (ASH1 like histone lysine methyltransferase)
- Nsd1 (nuclear receptor-binding SET-domain protein 1)
- Hrk (harakiri, BCL2 interacting protein (contains only BH3 domain))
- Ubr5 (ubiquitin protein ligase E3 component n-recognin 5)
- Tmem72 (transmembrane protein 72)
- Birc6 (baculoviral IAP repeat-containing 6)
- Or51i2 (olfactory receptor family 51 subfamily I member 2)
- Tulp4 (TUB like protein 4)
- Vps13b (vacuolar protein sorting 13B)
- Scml1 (Scm polycomb group protein like 1)
- Nipbl (NIPBL cohesin loading factor)
- Eda2r (ectodysplasin A2 receptor)
- Cdh7 (cadherin 7, type 2)
- Kmt2c (lysine (K)-specific methyltransferase 2C)
- Or51b4 (olfactory receptor family 51 subfamily B member 4)
- Tbck (TBC1 domain containing kinase)
- Or4p4 (olfactory receptor family 4 subfamily P member 4)
- Arl13a (ADP-ribosylation factor-like 13A)
- Tcf20 (transcription factor 20)
- Slc10a2 (solute carrier family 10, member 2)
- Mgat4c (MGAT4 family, member C)
- Ano3 (anoctamin 3)
- Vps13a (vacuolar protein sorting 13A)
- Cspp1 (centrosome and spindle pole associated protein 1)
- Zmat3 (zinc finger matrin type 3)
- Thada (thyroid adenoma associated)
- ZNF644
- Epb42 (erythrocyte membrane protein band 4.2)
- Zfp407 (zinc finger protein 407)
- Snrpa (small nuclear ribonucleoprotein polypeptide A)
- Nkx6-2 (NK6 homeobox 2)
- Asdurf (Asnsd1 upstream reading frame)
- Akap9 (A kinase anchor protein 9)
- H1f4 (H1.4 linker histone, cluster member)
- Leap2 (liver-expressed antimicrobial peptide 2)
- Utrn (utrophin)
- Myo9a (myosin IXa)

Gene list: GSE133683 1 V 5 DOXORUBICIN MOUSE
Study: GSE133683
